Organism: Homo sapiens
Source: Enrichr library LINCS L1000 Chem Pert Consensus Sigs
Set type: genes differentially expressed after treatment with a drug or compound
Resource: https://maayanlab.cloud/sigcom-lincs/#/Download

Up-regulated or higher (244):
RGS20, LYPD1, ZBTB18, RRP8, PTGER2, ADCY1, NPRL2, LMNA, CNR1, LAGE3, GNAL, UPK1A, JARID2, CASP1, VPS26A, ASNS, HOMER3, PVALB, ATIC, HMGN5, PRSS3, CRISP3, NBN, GAS6, CLTB,
SDF2L1, LAMP5, NPTX2, AIFM1, SPATS2L, RRAGD, SAP18, AOC1, S100A8, PARP2, NRCAM, UPP1, GATM, DCPS, ECM1, EGR3, PHLDA1, DEFA5, ADH5, LMOD1, CXCL3, CXCL5, EREG, ALB, PSMC3IP,
PEG3, TAPBP, ITGA7, PHACTR1, PPIF, RPS4Y1, NUDCD3, CRISPLD2, EGR2, AMIGO2, IGFBP2, SMAD3, MAD1L1, CXCL12, RBP1, IL17RB, CD59, ENOPH1, EGR4, QPRT, G6PD, DIAPH2, MEIS1, PTN, PDZRN4,
ALDH1A3, HAUS6, SHCBP1, HS3ST2, TAX1BP3, RBPMS, ZNF165, DBF4, CDC25B, TPD52L1, COL14A1, SLC39A8, IFITM1, MRPS16, TUBB, FEZ1, PDZK1, CHRDL1, SQOR, TSC22D1, AREG, NPTX1, PUM3, CEP63, DKK3,
ABCA12, COMP, IFI27, NSG1, REG3A, IFI6, SPRY2, EPHB2, OSR2, SERPINE2, SDC1, CAMK2N1, CCNI, PTHLH, CAVIN3, USP46, TPSAB1, AKR7A3, CDC20, EPHA3, TMEM176B, NES, IGFBP4, PPA1, TCL1A,
CLEC2D, CPB1, PLP1, PCP4, MOCS2, NSG2, PYGB, GPRC5B, RHOBTB3, S100A11, GPNMB, PLIN2, AMMECR1, STUB1, AGTR1, CCN5, CRABP1, TST, BCL2L13, IL1A, ZEB2, CRYBG1, ZIC1, SLC16A6, L1TD1,
INTS6, CLCC1, PTGS2, RUBCNL, LGALS3, RNASE1, PDZK1IP1, KDM5D, DNAJC6, MYBL1, LRIG1, CDKN1B, AK4, GATA6, SCG3, CALHM2, THOC7, BCAP31, RCBTB2, CYP1B1, ALDH1A2, TCEAL1, DDX10, TPBG, CSRP1,
SEMA4C, CAPN2, TMEM176A, RNH1, MCOLN1, NR2F6, NPY1R, RAD51, POLR3C, KRT19, PTBP2, IRX5, IFIT1, FUT9, GPM6A, HPRT1, FABP7, HMGN4, GFAP, MAMLD1, CADM1, LRP10, SCRG1, NEUROD1, IGHMBP2,
AKR1B10, COPS7A, STK26, PENK, TRAF5, FAH, PLAU, LGALS4, BST2, CRYAB, TAC1, KLK5, ACOT7, CDC45, APOD, PLK2, EXOSC8, IL13RA2, DNMBP, HGF, FBXO11, ARPP19, SMTN, TIPARP, PPP1R3C,
HOMER1, PLAT, EIF1AY, PLAAT3, L1CAM, CNN1, WT1, ABCF1, CHD7, GPM6B, ZBTB10, TIAM1, PRUNE2, KANK2, EIF4E, ACTC1, HAUS3, HNRNPH3, DNAJC12

Down-regulated or lower (246):
ANOS1, STAG3, FADS2, CXADR, ITGA4, DSP, TCF4, TMEM131, KCNJ2, TACC2, RHOF, PTPRM, LYZ, IFT57, RGS16, MAGEA6, CD2, OXA1L, FAM13A, CD74, KPNB1, GCLM, TGFB1, STEAP1, INSR,
MAN2A1, TMC5, TXNL1, EXT1, MAGEA3, TMEM47, CLIC4, NR4A2, CD40, GJA1, SLC26A2, HLA-DQB2, WSB1, MPZL2, CP, PRKAR2B, DHCR24, KCTD12, CCL5, SCYL2, TBC1D8, TESC, DNAJB6, TCTA, HLA-DMB,
RASSF2, FCGBP, ARID4B, UQCRH, MOB4, MT1M, LTF, MMP9, NNMT, ETV5, SLC30A1, MUC4, A2M, CAPN7, HHEX, SIK1, COL3A1, CXCL9, LRP5, JUP, STX3, CSTA, TSPYL5, PERP, PRKCQ,
SERPINF1, RCAN1, CIAO3, MECOM, MAFB, CXCL10, LAMP3, FOXE1, LAMB1, F2R, ENPP2, F2RL1, ITPKB, CCL19, UCP2, TMSB15A, GIMAP6, GPX4, YME1L1, CHI3L2, ISG20, COL15A1, TGFBR2, SLA, LTBP1,
SCD5, PXDN, PON3, VAMP1, CTSZ, FGL2, SYNGR2, GIMAP4, KRT15, PHACTR2, UPK1B, ADAMDEC1, IDO1, COL5A2, TBC1D9, EAPP, HEBP2, LUM, CD164, SQLE, SERPINB9, ITGA6, GUCY1A1, UGCG, STOM,
RGCC, LPAR1, CPM, RGS1, ST6GAL1, PTCH1, NT5E, GULP1, CA2, ARG2, LRRC8B, MSMB, LMO2, TOB1, SIGLEC15, EFNA1, CD37, IFNGR1, TNFSF4, BPIFA1, NOX4, TMEM45A, LRRC1, GLTP, PPL,
SOD2, LST1, DEPP1, KDM6A, HOPX, RETREG1, TMEM14B, FYB1, CALD1, LIMCH1, IKZF1, CD200, PIP, P2RY14, BDNF, TBC1D4, F5, MNDA, EHD3, BTK, ATP2A3, TMEM243, SLIT2, HGD, LIMS1,
CXCL11, LAPTM5, CCDC86, RGS10, KDM3A, CSGALNACT1, NEDD4L, SLC12A7, CCN2, CDCA4, CD93, SDC2, FOXD1, TFRC, EPCAM, NR3C2, FGFR2, FILIP1L, FGA, TCIM, PCYOX1, HCLS1, TYROBP, TMC6, LGALS2,
AHNAK2, ABHD3, CLIC2, ZBTB16, BEX4, GNG11, FZD6, TPGS2, LAMA4, ELOVL5, ZNF281, COL1A2, NEDD9, ZNF512B, MXRA5, LY96, GMCL1, PPP2R5E, GOLT1B, ALDH1A1, DDB1, CRIP1, TWIST1, SRGN, MTUS1,
FABP4, EZR, SHOX2, SERTAD2, CNN3, LMAN1, RNASE6, SYNGR3, LOX, CD177, KIF5B, NXN, SCGB2A1, SELENOP, WDR7, MSX1, IRF8, CYBB, CXCL13, MFNG, PTPRN2

Gene list: TAS-301
